Organism: Homo sapiens
Source: CM4AI KOLF21J CRISPRi Gene Perturbation Atlas, Harmonizome

Up-regulated genes (259):
ABLIM3, ACTL8, ADAMTSL5, AKAP3, ALDH3A1, ALOX15B, ANGPTL3, ANXA1, AP2A1, AP4S1, APBB1IP, APOA1, ARHGEF12, ASCL3, ASGR2, ASMT, AURKA, B3GAT3, BAZ1B, BMP8B, BORCS8, BTN3A3, C10orf90, C10orf95, C17orf58,
C20orf204, CA14, CA7, CAP2, CARMIL3, CATSPERD, CATSPERT, CCDC17, CCDC171, CCDC190, CCDC92, CD274, CD36, CD3G, CDH26, CELA2A, CELF3, CES4A, CFP, CIMAP1D, CIROP, CITED1, CLDN3, CLEC4C, CLIP1,
COG1, COL15A1, CPLANE2, CRIP1, CRTAM, CRYAB, CSGALNACT1, CSNK2A2IP, CTXND1, CX3CL1, CXorf65, DKKL1, DRC11L, DRP2, EBF1, EBF3, EEF1D, ENPP6, ENPP7, ERAP2, ERFL, EXOC3L1, F2RL3, FADS6, FAM81A,
FBXO41, FBXO44, FGF18, FIMP1, FTCD, FUT6, G0S2, GABRR3, GADL1, GBX1, GJC2, GLI4, GLYATL1B, GOLGA8M, GPAT2, GPR78, GRK3, H1-6, HPN, HRH3, HTR3E, IDH3A, IGSF22, IHO1, IL17D,
IL17REL, IL18R1, IL23R, INHBE, IRX4, ISL2, IZUMO1, KCND1, KCNE1, KCNF1, KCNT1, KIF4B, LACTBL1, LAMP5, LCT, LEMD3, LILRB3, LIPH, LMNTD1, LRRC26, LRRC36, LRRC63, LRRC74A, LRRC8E, LTB,
LYL1, MAGEB3, MAGI3, MAP3K7CL, MAPK6, MCHR2, METTL2B, MGAM, MIPOL1, MMP11, MMP12, MMP28, MMP3, MRC2, MRGPRX3, MYDGF, NAA11, NAT10, NFE2, NHEJ1, NKPD1, NLRP7, NOD2, NOTCH2NLB, NR3C2,
NRN1, OOSP3, OPN1SW, OR2A25, ORM2, OXCT2, P2RX7, PARVG, PCDHGA3, PCDHGB5, PEAR1, PGBDF, PHYHIPL, PLA2G2A, PLA2G4E, PLD3, PLEKHD1, PNLDC1, POLR1A, POM121L2, POMGNT2, POTEE, PRB4, PRKAB2, RAD51AP2,
RHEX, RNASE1, RNASE11, ROM1, RRP12, RUNX3, RWDD4, SACK1H, SCGB1A1, SDC3, SERTM2, SF3A1, SH3TC2, SIGLECL1, SIX3, SKOR2, SLC10A6, SLC17A3, SLC25A45, SLC26A4, SLC2A7, SLC32A1, SLC35G5, SLC36A2, SLC45A1,
SLC51B, SLC52A1, SLC5A9, SMARCA2, SMC1B, SMCO2, SOX1, SOX6, SPATA31F3, SPATA45, SPEF1, SPMIP11, SPRN, STING1, STOML2, SULT1C4, SULT6B1, TAFA3, TAFA5, TAGLN2, TGM5, TMCC1, TMEM204, TMEM215, TMEM238L,
TMEM45B, TNFAIP3, TNFRSF18, TP53I13, TPX2, TRIM72, TSC22D4, TSGA13, TSHZ1, TSPAN32, TTLL8, TULP4, TXLNB, TYRP1, UHRF1, USH1G, UVSSA, VCAN, VCX3A, VDAC3, VRK3, VSIG1, WFDC10A, XPNPEP3, XRCC2,
YIPF7, YPEL4, ZDHHC11B, ZNF341, ZNF493, ZNF507, ZNF547, ZNF598, ZNF787

Silenced gene: SELENOV
